BRD-K90382497_GW-843682X_A549_24_h_3.33_um
Homo sapiens, Harmonizome dataset LINCS L1000 CMAP Signatures of Differentially Expressed Genes for Small Molecules

Set type: small molecule perturbation
Association: gene-small molecule associations by differential expression of gene following small molecule perturbation
Measurement: gene expression by L1000 assay

Increased expression (46):
P2RX5 IGHM IGLJ3 TRIB3 GADD45A SERPINB2 EREG CXCL13 TCF4 IGKV4-1 C5AR1 MT1E MCL1 LOC100505650 HOPX PLA2G7 ITGAE S100A2 MLF1 SOX9 GRB10 SLC1A3 CSRP1 FOSL1 TNFRSF12A
KRT18 ENC1 KRT7 EGR1 CCN1 PEA15 PODXL ANXA3 STAR 1060P11.3 KRT17 LMO2 RELB IGL GBP1 CDH2 SFN IGKV1-5 PLAUR PRSS21 ATF3

Decreased expression (53):
ADM, AKR1B10, AKR1C1, AKR1C2, AKR1C3, ALDH3A1, ALOX5, AQP3, C14orf132, CAMK2N1, CBR3, CCNE2, CDC25B, CDK1, CHPT1, COL6A3, CPD, CPE, CXCL12, DBI, E2F2, FCGBP, FGA, FGB, GPX3,
HADH, HILPDA, HSPA1A, IGFBP5, MAN1A1, MAOB, MDK, MKI67, MYO1B, OLFML3, PCP4, PTGER4, REEP1, SCUBE2, SERPINA3, SLC24A3, STC1, SVIL, TFPI, TGFBR3, TIAM1, TMX4, TP53TG1, TPD52L1, UBE2C,
UCP2, UGDH, VTCN1
